# CPC006 HT29 24H-nutlin-3-44.4

Organism: Homo sapiens
Source: Enrichr library LINCS L1000 Chem Pert
Set type: genes differentially expressed after treatment with a drug or compound
Resource: https://clue.io/

Up-regulated or higher (146):
- ABHD2 (abhydrolase domain containing 2, acylglycerol lipase)
- ABI2 (abl interactor 2)
- ACOX1 (acyl-CoA oxidase 1)
- ADCY2 (adenylate cyclase 2)
- ADH5 (alcohol dehydrogenase 5 (class III), chi polypeptide)
- AIRIM (AFG2 interacting ribosome maturation factor)
- AK2 (adenylate kinase 2)
- AKAP13 (A-kinase anchoring protein 13)
- AKR1C2 (aldo-keto reductase family 1 member C2)
- ALDH1L1 (aldehyde dehydrogenase 1 family member L1)
- ALG12 (ALG12 alpha-1,6-mannosyltransferase)
- ANAPC5 (anaphase promoting complex subunit 5)
- ANP32A (acidic nuclear phosphoprotein 32 family member A)
- AP2B1 (adaptor related protein complex 2 subunit beta 1)
- APMAP (adipocyte plasma membrane associated protein)
- APOE (apolipoprotein E)
- APOOL (apolipoprotein O like)
- ARHGEF3 (Rho guanine nucleotide exchange factor 3)
- ARIH1 (ariadne RBR E3 ubiquitin protein ligase 1)
- ARMC6 (armadillo repeat containing 6)
- ASB6 (ankyrin repeat and SOCS box containing 6)
- ASCL1 (achaete-scute family bHLH transcription factor 1)
- ASF1B (anti-silencing function 1B histone chaperone)
- ASRGL1 (asparaginase and isoaspartyl peptidase 1)
- ATRAID (all-trans retinoic acid induced differentiation factor)
- ATXN2L (ataxin 2 like)
- AVIL (advillin)
- BCLAF1 (BCL2 associated transcription factor 1)
- BRD3OS (BRD3 opposite strand)
- BTF3P11 (basic transcription factor 3 pseudogene 11)
- C2CD5 (C2 calcium dependent domain containing 5)
- CARD8 (caspase recruitment domain family member 8)
- CASKIN2 (CASK interacting protein 2)
- CASP6 (caspase 6)
- CAV2 (caveolin 2)
- CBLL1 (Cbl proto-oncogene like 1)
- CCDC144A (coiled-coil domain containing 144A)
- CCL25 (C-C motif chemokine ligand 25)
- CCNI (cyclin I)
- CD40 (CD40 molecule)
- CD58 (CD58 molecule)
- CDC45 (cell division cycle 45)
- CDH3 (cadherin 3)
- CDHR1 (cadherin related family member 1)
- CDK13 (cyclin dependent kinase 13)
- CEBPD (CCAAT enhancer binding protein delta)
- CEP76 (centrosomal protein 76)
- CLDND1 (claudin domain containing 1)
- CLEC10A (C-type lectin domain containing 10A)
- CNOT1 (CCR4-NOT transcription complex subunit 1)
- CNPPD1 (cyclin Pas1/PHO80 domain containing 1)
- COL8A2 (collagen type VIII alpha 2 chain)
- CPA4 (carboxypeptidase A4)
- CPD (carboxypeptidase D)
- CPNE6 (copine 6)
- CRTC1 (CREB regulated transcription coactivator 1)
- CYP2W1 (cytochrome P450 family 2 subfamily W member 1)
- DCAF10 (DDB1 and CUL4 associated factor 10)
- DECR2 (2,4-dienoyl-CoA reductase 2)
- DGCR6L (DiGeorge syndrome critical region gene 6 like)
- DGCR8 (DGCR8 microprocessor complex subunit)
- DMRT1 (doublesex and mab-3 related transcription factor 1)
- DNAH9 (dynein axonemal heavy chain 9)
- DNASE1L2 (deoxyribonuclease 1 like 2)
- DNMT3L (DNA methyltransferase 3 like)
- DPT (dermatopontin)
- DRD2 (dopamine receptor D2)
- DTL (denticleless E3 ubiquitin protein ligase adapter)
- DYNC2LI1 (dynein cytoplasmic 2 light intermediate chain 1)
- DYRK2 (dual specificity tyrosine phosphorylation regulated kinase 2)
- EDAR (ectodysplasin A receptor)
- EMX1 (empty spiracles homeobox 1)
- EPN2 (epsin 2)
- EPOR (erythropoietin receptor)
- EPRS1 (glutamyl-prolyl-tRNA synthetase 1)
- ERBB4 (erb-b2 receptor tyrosine kinase 4)
- ERLIN1 (ER lipid raft associated 1)
- ETV2 (ETS variant transcription factor 2)
- FBXO11 (F-box protein 11)
- FBXO9 (F-box protein 9)
- GART (phosphoribosylglycinamide formyltransferase, phosphoribosylglycinamide synthetase, phosphoribosylaminoimidazole synthetase)
- GCFC2 (GC-rich sequence DNA-binding factor 2)
- GGT1 (gamma-glutamyltransferase 1)
- GGTLC1 (gamma-glutamyltransferase light chain 1)
- GNA11 (G protein subunit alpha 11)
- GOLGA1 (golgin A1)
- GPR161 (G protein-coupled receptor 161)
- GRID2 (glutamate ionotropic receptor delta type subunit 2)
- GTPBP8 (GTP binding protein 8)
- GYS1 (glycogen synthase 1)
- HECTD4 (HECT domain E3 ubiquitin protein ligase 4)
- HEXB (hexosaminidase subunit beta)
- HLA-DRA (major histocompatibility complex, class II, DR alpha)
- HLF (HLF transcription factor, PAR bZIP family member)
- HNRNPH2 (heterogeneous nuclear ribonucleoprotein H2)
- IGF2BP2 (insulin like growth factor 2 mRNA binding protein 2)
- IL22RA1 (interleukin 22 receptor subunit alpha 1)
- ITSN1 (intersectin 1)
- ITSN2 (intersectin 2)
- JUN (Jun proto-oncogene, AP-1 transcription factor subunit)
- KCNJ5 (potassium inwardly rectifying channel subfamily J member 5)
- LINC03124 (long independently transcribed non-coding RNA 3124)
- MAIP1 (matrix AAA peptidase interacting protein 1)
- MARS1 (methionyl-tRNA synthetase 1)
- MEAK7 (MTOR associated protein MEAK7)
- MNAT1 (MNAT1 component of CDK activating kinase)
- MPC2 (mitochondrial pyruvate carrier 2)
- MVB12B (multivesicular body subunit 12B)
- NAV2 (neuron navigator 2)
- NOP14-AS1 (NOP14 antisense RNA 1)
- NPRL3 (NPR3 like, GATOR1 complex subunit)
- PAX4 (paired box 4)
- PHKA1 (phosphorylase kinase regulatory subunit alpha 1)
- PKP3 (plakophilin 3)
- PLCE1 (phospholipase C epsilon 1)
- PLS1 (plastin 1)
- PMM2 (phosphomannomutase 2)
- PPARG (peroxisome proliferator activated receptor gamma)
- PPIA (peptidylprolyl isomerase A)
- PRKAG2 (protein kinase AMP-activated non-catalytic subunit gamma 2)
- PROS1 (protein S)
- PTPRF (protein tyrosine phosphatase receptor type F)
- QPCTL (glutaminyl-peptide cyclotransferase like)
- RELB (RELB proto-oncogene, NF-kB subunit)
- RRP8 (ribosomal RNA processing 8)
- RTN3 (reticulon 3)
- SDHAF3 (succinate dehydrogenase complex assembly factor 3)
- SLC27A3 (solute carrier family 27 member 3)
- SMC1A (structural maintenance of chromosomes 1A)
- SNCA (synuclein alpha)
- SND1-IT1 (SND1 intronic transcript 1)
- SOS2 (SOS Ras/Rho guanine nucleotide exchange factor 2)
- STAC (SH3 and cysteine rich domain)
- TBC1D1 (TBC1 domain family member 1)
- THAP11 (THAP domain containing 11)
- TMEM50A (transmembrane protein 50A)
- TOPBP1 (DNA topoisomerase II binding protein 1)
- TRAP1 (TNF receptor associated protein 1)
- TRIM13 (tripartite motif containing 13)
- TRIM2 (tripartite motif containing 2)
- USP14 (ubiquitin specific peptidase 14)
- UTP25 (UTP25 small subunit processome component)
- VWA7 (von Willebrand factor A domain containing 7)
- ZNF813 (zinc finger protein 813)
- ZWILCH (zwilch kinetochore protein)
- ZWINT (ZW10 interacting kinetochore protein)

Down-regulated or lower (73):
AAK1, ACTB, ADCY1, ADGRA2, ADRB2, AHCYL2, ALAD, ANKRD36BP2, ANO10, APAF1, ARL1, ASB1, ATP5MJ, ATP6V1D, ATP8B4, AURKA, BID, BUB1B, BZW1, CACNA1I, CALCOCO1, CALU, CD7, CD86, CDC14A,
CDKL5, CES3, CLDN11, CNIH1, CNOT4, COL4A6, COL5A1, DAXX, DBN1, DEGS1, DLX4, DNAAF2, DNASE1L1, EED, EGFL6, EGFR, ELMO1, FAM13A, FERMT2, FOLH1, FOXG1, FUBP1, FXYD3, GABPB1, GFI1B,
GFRA2, GNAS, GPATCH3, GUCY1A2, H2AC8, HMGCS1, HROB, IKBKB, KIF14, LAGE3, LDAH, NENF, PRKCD, RPN1, SACK1E, SLC37A4, STAT5B, TFDP1, TIMM17B, TXNL4B, ZC2HC1C, ZNF862, ZNF91
